Set: Tunicamycin
Species: Homo sapiens
Database: Enrichr library LINCS L1000 Chem Pert Consensus Sigs
Set type: genes differentially expressed after treatment with a drug or compound
Resource: https://maayanlab.cloud/sigcom-lincs/#/Download

Up-regulated or higher (235):
SDF2L1 ARMCX3 SEL1L ATF3 NFIL3 TNFRSF17 REG1A CLU CXCL9 HAUS4 SORBS3 RCN1 RGS1 RTN1 ALDH6A1 ANP32B DCLK1 AKR1C2 TSC22D3 PPIB SLC25A6 MANF SLC39A8 CRELD2 ZEB2
FKBP11 GUSB EXOSC8 EIF1 VLDLR ICAM2 EDEM1 BEX3 ZDHHC4 BANK1 GIMAP6 STAP1 HEY1 TIMM9 TRAM1 SDC1 CXCL2 EIF4EBP1 CD27 RBBP8 SLC38A1 DNAJB9 CTH ANK3 MXI1
PAPSS2 GOT1 HERPUD1 VWF ARHGEF2 TMEM38B AMIGO2 AXL PYCR1 PRPS2 PRDX2 IFRD2 PDIA4 KRT7 MGP PTGIS SLIT2 DAP SLC35B1 JAM2 TSPAN4 SEL1L3 TOX EIF2S2 UFM1
TES BTBD3 CCL19 CHAC1 CCNB1IP1 HYOU1 MIS12 SGCE PDE1A CPE SLC39A14 FKBP2 GFPT1 SSPN ALG5 STK38L IL7R RSL24D1 MUC5B NXN CD69 CEACAM6 LAMP3 KLF2 GOLGA5
DNAJC12 ATF4 PHGDH POU2AF1 SLC1A4 ITM2A STC2 ASNS TNFSF4 SSR4 ADH1B MAGT1 CD40 LARP6 EIF2AK3 PLPP2 ECI1 ANKRA2 RETREG1 CHIC2 SRPRB CXCL12 CEBPG PAQR3 ABCC3
COL14A1 NUCB2 PDIA3 AGA ADO PLAAT3 STT3A TRIM16 LONP1 TPD52 TP53 UPP1 XPOT VEGFA PSPH SLC3A2 MAN2A1 RELB CCP110 EPHX1 DAD1 MZB1 S100P EVI2A WDR41
TRIB3 DDIT3 RFC2 RRAS2 ENPP2 AZI2 ZFAND1 AKR1C3 HSPA13 TMEM123 CA2 ENTPD1 PCK2 GCH1 LY96 GREM1 PLAC8 MFAP5 TMEM268 RUNX1T1 PSAT1 FGF2 PMAIP1 PDGFA ABHD4
DDIT4 CHST15 PRIM1 ADIRF ADORA2B RAD17 VCAM1 NUPR1 SLC7A11 ARNT2 ENPP4 CSTA CFD INHBE MOCOS FBXO11 DST JCHAIN CD55 TCEA1 SLC7A1 CBS KCNS3 ASS1 CXCL13
AMDHD2 CNIH1 PARP2 CCPG1 ARL2 BAD METTL17 XBP1 DCK MTHFD2 SAMSN1 SHMT2 MBNL2 FBN2 CYTIP ANXA3 AKR1C1 USP1 ZHX2 CCNE2 SLC7A5 EIF1AY NANS KLF5 IFRD1
NTRK2 SPART PLXNC1 ACKR3 GADD45A RABAC1 HAX1 LRRC8D CDK2AP2 MAMLD1

Down-regulated or lower (245):
INSIG1, CEP55, SH3BGRL3, ARID1A, KLK11, HOPX, CGA, FAM111A, E2F2, JMJD6, PSMD12, PSMD1, GREB1, KIF4A, CEMIP2, CDCA8, BAG3, TYRP1, LGALS3, NOTCH2NLA, ARHGDIB, MMD, CDC20, LONP2, HMGB3,
TTK, NUSAP1, TGFBI, COBL, HSPA1A, PON2, TUBA4A, RBP4, JUP, SLC26A2, RAC2, UBL5, KIF14, VTCN1, ZYX, ARPC1B, ARL6IP1, SMTN, RBM47, DNAJB1, NRGN, UBE2S, CRABP2, MYOF, KANK1,
GAL, PTGS1, S100A8, TCF4, NCAPG, DEPDC1, GTSE1, JAK1, HJURP, TPX2, SORL1, ADGRA3, CENPF, BUB1, KPNA2, STEAP1, CDC25B, ELOVL2, NCAPD2, FABP7, IDI1, ZFC3H1, ASPM, DLGAP5, FASTKD5,
CIT, GPRC5A, CMTM6, CYP3A5, PDZK1, TOP2A, VCP, PKM, KLK10, CDKN3, ANGPTL4, UBAP2L, ADD3, COL4A6, GYS1, TUBB2A, SLC14A1, TGFBR3, FOXO4, RHOBTB3, PRC1, TROAP, SQLE, YWHAB, PHLDA1,
ARHGEF3, FABP5, PIMREG, GLIPR1, UBE2G2, S100A10, TENT5A, CCNA2, TMEM164, CCNB1, KIF20A, RNF128, ANPEP, KIF23, TUT7, TRIP13, EREG, IP6K2, CCNF, HSD11B1, PAGE4, ST14, CD9, GMPR, LGALS1,
KIFC1, CDK1, HNRNPA2B1, CD14, KIF11, ID4, DBI, CKS2, SPP1, BNIP3, JPT1, ANGPT1, ALDOC, TUBB3, LAMA3, SSB, MYD88, ESRP2, VCL, CKAP5, HOMER1, LBP, TMEM158, ASCL1, PLIN3,
MSMO1, TACC3, AFF1, CD74, ACLY, PPBP, G3BP1, RSRP1, ID2, VNN1, BRD8, AURKA, QPRT, DNAJA1, SORD, TPM4, FLRT3, GALNT2, SPAG5, CDCA3, KLHL21, DIO2, CDC25C, CCNB2, PBK,
MT1E, LYN, KLK3, DIAPH1, GSPT1, KIF18B, TUBB4B, HSDL2, QPCT, KLK7, RACGAP1, GPSM2, KRT23, UBE2C, PI3, NDC80, HMGA2, KIF18A, COL4A5, RERE, KLK6, PDE4B, SFPQ, UBA1, TM4SF1,
NFE2, SMS, NEK2, EMILIN1, CLCA2, ATP2B4, ENC1, MKI67, PLIN2, GLUL, PTTG1, CKAP2, KLK8, LYPD1, BCL3, CCND1, KLK2, HMMR, BIRC5, HSPA8, NCALD, PLK1, NRIP3, SNTB2, PDZK1IP1,
GALNT6, CHI3L1, DIRAS3, CENPE, IGF2BP3, PFKFB3, DHCR24, NOP16, PTHLH, PSRC1, FABP6, YKT6, STC1, SLC22A1, CDC123, CHD4, TUBB6, HMGCS1, TFPI2, AQP3
